Zosuquidar
Homo sapiens, Enrichr library Proteomics Drug Atlas 2023

Set type: proteins whose abundance changes after treatment with a compound
Resource: https://www.nature.com/articles/s41587-022-01539-0

Up-regulated or higher (148):
ABCA2, ABCD4, ABHD2, ABLIM3, ABTB2, ADGRF1, ADGRG1, ADGRG6, AGPAT4, AGTRAP, ALDH1L1, ALDH3B1, ALPK1, ANKRD10, ANTXR1, ANTXR2, APBB2, APOB, ARHGEF6, ATG2A, ATP2A1, ATP9A, B4GALT4, CAV2, CBFA2T2,
CCDC158, CD63, CDC42EP1, CDC42SE2, CHAC1, CLSTN3, CMTM4, COL7A1, COQ4, COQ5, CREB3L2, CTSL, CYP24A1, CYP51A1, DCAKD, DGCR2, DHRS13, DHRS3, DNAJB9, ECHDC3, ELOVL6, ERAP1, FAAH, FAAP24, FAT3,
FGA, FGB, FHIT, FN1, FTH1, GDF15, GJC1, GPR161, HMGCR, HSPA13, ICA1, ICAM5, IFNGR1, IGFBP6, IGFN1, IGSF8, IL27RA, INVS, KALRN, KDELR3, LACC1, LATS2, LMOD1, LRP10, LTBP3,
LTBR, MCL1, MMADHC, MMP15, MPV17L2, MRAS, MYPOP, NAPEPLD, NDFIP1, NIBAN1, NOL3, NOS3, NPHP1, NRIP1, NRP1, OBSL1, OSBPL2, PAH, PAQR7, PCK2, PJA1, PLAU, PLPP2, PLSCR3, PPP2R5C,
PRELID1, PRELID3B, PRNP, PSAP, PTTG1IP, PYGM, RAD52, RFNG, RNF146, RNF170, SCARB1, SEC11C, SEC24D, SENP7, SIPA1L2, SKIL, SLC26A11, SLC35A5, SLC38A10, SLFN5, SMAD3, SQSTM1, SREBF1, TCEA2, TIMP2,
TINAGL1, TMEM101, TMEM106C, TMEM135, TMEM231, TMEM242, TMEM41B, TNFRSF10B, TNFRSF10D, TNFRSF1A, TNFRSF6B, TSPAN3, TSPOAP1, UPP1, VASN, VSIR, VWA5B2, WASF3, ZBED5, ZBED6, ZBTB45, ZG16B, ZNF777

Down-regulated or lower (147):
- AADAT (aminoadipate aminotransferase)
- ACAD10 (acyl-CoA dehydrogenase family member 10)
- ACD (ACD shelterin complex subunit and telomerase recruitment factor)
- ADAM21 (ADAM metallopeptidase domain 21)
- ALDH1L2 (aldehyde dehydrogenase 1 family member L2)
- ALKBH1 (alkB homolog 1, histone H2A dioxygenase)
- AMACR (alpha-methylacyl-CoA racemase)
- ANO8 (anoctamin 8)
- ARL16 (ARF like GTPase 16)
- ARSK (arylsulfatase family member K)
- ASAH1 (N-acylsphingosine amidohydrolase 1)
- ASPM (assembly factor for spindle microtubules)
- ASXL2 (ASXL transcriptional regulator 2)
- AXIN2 (axin 2)
- BCAM (basal cell adhesion molecule (Lutheran blood group))
- BET1L (Bet1 golgi vesicular membrane trafficking protein like)
- BMP8A (bone morphogenetic protein 8a)
- BOLA3 (bolA family member 3)
- CALHM2 (calcium homeostasis modulator family member 2)
- CCDC170 (coiled-coil domain containing 170)
- CCDC90B (coiled-coil domain containing 90B)
- CCNB1 (cyclin B1)
- CDCA4 (cell division cycle associated 4)
- CKS2 (CDC28 protein kinase regulatory subunit 2)
- CLN3 (CLN3 lysosomal/endosomal transmembrane protein, battenin)
- COL14A1 (collagen type XIV alpha 1 chain)
- COX7A2L (cytochrome c oxidase subunit 7A2 like)
- COXFA4 (cytochrome c oxidase associated subunit FA4)
- CRYBG2 (crystallin beta-gamma domain containing 2)
- CYB5D2 (cytochrome b5 domain containing 2)
- DMAC2L (distal membrane arm assembly component 2 like)
- DMTN (dematin actin binding protein)
- DUSP6 (dual specificity phosphatase 6)
- DXO (decapping exoribonuclease)
- FAM135A (family with sequence similarity 135 member A)
- FAM177A1 (family with sequence similarity 177 member A1)
- FAM89A (family with sequence similarity 89 member A)
- FASTKD3 (FASTK mitochondrial RNA regulator 3)
- FOSL2 (FOS like 2, AP-1 transcription factor subunit)
- FUNDC2 (FUN14 domain containing 2)
- GALNT5 (polypeptide N-acetylgalactosaminyltransferase 5)
- GGH (gamma-glutamyl hydrolase)
- GINS2 (GINS complex subunit 2)
- GLUL (glutamate-ammonia ligase)
- GOLM1 (golgi membrane protein 1)
- GON7 (GON7 subunit of KEOPS complex)
- GPRC5B (G protein-coupled receptor class C group 5 member B)
- HDHD3 (haloacid dehalogenase like hydrolase domain containing 3)
- HERC3 (HECT and RLD domain containing E3 ubiquitin protein ligase 3)
- HERPUD1 (homocysteine inducible ER protein with ubiquitin like domain 1)
- HLA-E (major histocompatibility complex, class I, E)
- IFI30 (IFI30 lysosomal thiol reductase)
- IFNAR1 (interferon alpha and beta receptor subunit 1)
- ITGA1 (integrin subunit alpha 1)
- JPT1 (Jupiter microtubule associated homolog 1)
- KCNK1 (potassium two pore domain channel subfamily K member 1)
- KCTD6 (potassium channel tetramerization domain containing 6)
- KGD4 (alpha-ketoglutarate dehydrogenase subunit 4)
- LIPA (lipase A, lysosomal acid type)
- LRRC58 (leucine rich repeat containing 58)
- LYRM1 (LYR motif containing 1)
- MALSU1 (mitochondrial assembly of ribosomal large subunit 1)
- MCUR1 (mitochondrial calcium uniporter regulator 1)
- METTL15 (methyltransferase 15, mitochondrial 12S rRNA N4-cytidine)
- MIS12 (MIS12 kinetochore complex component)
- MLYCD (malonyl-CoA decarboxylase)
- MMAA (metabolism of cobalamin associated A)
- MPC2 (mitochondrial pyruvate carrier 2)
- MRM2 (mitochondrial rRNA methyltransferase 2)
- MRPL23 (mitochondrial ribosomal protein L23)
- MRPL41 (mitochondrial ribosomal protein L41)
- MRPL42 (mitochondrial ribosomal protein L42)
- MRPS14 (mitochondrial ribosomal protein S14)
- MTFMT (mitochondrial methionyl-tRNA formyltransferase)
- MTRF1L (mitochondrial translation release factor 1 like)
- NAAA (N-acylethanolamine acid amidase)
- NDUFA6 (NADH:ubiquinone oxidoreductase subunit A6)
- NDUFAB1 (NADH:ubiquinone oxidoreductase subunit AB1)
- NDUFS1 (NADH:ubiquinone oxidoreductase core subunit S1)
- NDUFS4 (NADH:ubiquinone oxidoreductase subunit S4)
- NFYB (nuclear transcription factor Y subunit beta)
- NGFR (nerve growth factor receptor)
- NGRN (neugrin, neurite outgrowth associated)
- NME6 (NME/NM23 nucleoside diphosphate kinase 6)
- NSUN3 (NOP2/Sun RNA methyltransferase 3)
- NUCB1 (nucleobindin 1)
- NUDT8 (nudix hydrolase 8)
- PCLAF (PCNA clamp associated factor)
- PEX26 (peroxisomal biogenesis factor 26)
- PFDN6 (prefoldin subunit 6)
- PKMYT1 (protein kinase, membrane associated tyrosine/threonine 1)
- PLIN2 (perilipin 2)
- PLK1 (polo like kinase 1)
- PLSCR1 (phospholipid scramblase 1)
- PPT1 (palmitoyl-protein thioesterase 1)
- PPTC7 (protein phosphatase targeting COQ7)
- PRDM2 (PR/SET domain 2)
- PSMB9 (proteasome 20S subunit beta 9)
- PTMA (prothymosin alpha)
- RASSF7 (Ras association domain family member 7)
- RBX1 (ring-box 1)
- RHOA (ras homolog family member A)
- RND3 (Rho family GTPase 3)
- RNF145 (ring finger protein 145)
- RSAD1 (radical S-adenosyl methionine domain containing 1)
- RTN1 (reticulon 1)
- RXRG (retinoid X receptor gamma)
- S100A5 (S100 calcium binding protein A5)
- SCD5 (stearoyl-CoA desaturase 5)
- SDHAF3 (succinate dehydrogenase complex assembly factor 3)
- SF3B5 (splicing factor 3b subunit 5)
- SKA3 (spindle and kinetochore associated complex subunit 3)
- SLC12A8 (solute carrier family 12 member 8)
- SLC12A9 (solute carrier family 12 member 9)
- SLC29A2 (solute carrier family 29 member 2)
- SLC39A3 (solute carrier family 39 member 3)
- SLC4A11 (solute carrier family 4 member 11)
- SLC6A6 (solute carrier family 6 member 6)
- SLC6A8 (solute carrier family 6 member 8)
- SORL1 (sortilin related receptor 1)
- SORT1 (sortilin 1)
- SPAG5 (sperm associated antigen 5)
- SYBU (syntabulin)
- TGOLN2 (trans-golgi network protein 2)
- TIMM10B (translocase of inner mitochondrial membrane 10B)
- TMC7 (transmembrane channel like 7)
- TMEM222 (transmembrane protein 222)
- TMEM39B (transmembrane protein 39B)
- TMUB1 (transmembrane and ubiquitin like domain containing 1)
- TNIP2 (TNFAIP3 interacting protein 2)
- TOMM5 (translocase of outer mitochondrial membrane 5)
- TOP2A (DNA topoisomerase II alpha)
- TRIB1 (tribbles pseudokinase 1)
- TSPAN31 (tetraspanin 31)
- TTYH3 (tweety family member 3)
- UBE2C (ubiquitin conjugating enzyme E2 C)
- UBE2S (ubiquitin conjugating enzyme E2 S)
- UBE2W (ubiquitin conjugating enzyme E2 W)
- UBIAD1 (UbiA prenyltransferase domain containing 1)
- VAMP3 (vesicle associated membrane protein 3)
- ZDHHC12 (zDHHC palmitoyltransferase 12)
- ZNF275 (zinc finger protein 275)
- ZNF317 (zinc finger protein 317)
- ZNF616 (zinc finger protein 616)
- ZNF791 (zinc finger protein 791)
- ZRANB1 (zinc finger RANBP2-type containing 1)
- ZWINT (ZW10 interacting kinetochore protein)
